Organism: Homo sapiens
Source: Harmonizome dataset Carcinogenome Chemical Perturbation Carcinogenicity Signatures
Set type: small molecule perturbation
Association: gene-small molecule perturbation associations by differential expression of gene following small molecule perturbation
Measurement: gene expression by L1000 assay

Increased expression (30):
- IKBKE (inhibitor of nuclear factor kappa B kinase subunit epsilon)
- DCUN1D4 (defective in cullin neddylation 1 domain containing 4)
- MOK (MOK protein kinase)
- CYCS (cytochrome c, somatic)
- TIAM1 (TIAM Rac1 associated GEF 1)
- CARMIL1 (capping protein regulator and myosin 1 linker 1)
- RELB (RELB proto-oncogene, NF-kB subunit)
- NR1H2 (nuclear receptor subfamily 1 group H member 2)
- RAB11FIP1 (RAB11 family interacting protein 1)
- EDEM1 (ER degradation enhancing alpha-mannosidase like protein 1)
- DIPK1A (divergent protein kinase domain 1A)
- HLA-DMA (major histocompatibility complex, class II, DM alpha)
- CNOT7 (CCR4-NOT transcription complex subunit 7)
- PRSS53 (serine protease 53)
- TBP (TATA-box binding protein)
- RIOK2 (RIO kinase 2)
- LAG3 (lymphocyte activating 3)
- NFATC4 (nuclear factor of activated T cells 4)
- CEP57 (centrosomal protein 57)
- AUH (AU RNA binding methylglutaconyl-CoA hydratase)
- GSTZ1 (glutathione S-transferase zeta 1)
- VDAC1 (voltage dependent anion channel 1)
- NAB1 (NGFI-A binding protein 1)
- HLTF (helicase like transcription factor)
- GALNT12 (polypeptide N-acetylgalactosaminyltransferase 12)
- PRPF39 (pre-mRNA processing factor 39)
- SLC22A14 (solute carrier family 22 member 14)
- PALS1 (protein associated with LIN7 1, MAGUK p55 family member)
- PLS1 (plastin 1)
- ALDH9A1 (aldehyde dehydrogenase 9 family member A1)

Decreased expression (37):
ADI1, CCNB2, ST6GALNAC2, YME1L1, CHMP4B, FASTKD5, SLC7A5, MAPK13, CDKN1B, TARBP1, DNM1L, GDF15, MRPS2, DSG2, KDM3A, CCNB1, LDHD, TLR4, MEST, PIK3R4, FGFR4, RGS2, CRELD2, TOR1A, DUSP11,
HMGCS1, FLRT3, SNCA, THSD4, PLEKHF2, CAB39, KCNK3, TM9SF3, YARS2, LOC124907782, TXNDC9, PPP1R26

Set: CRCGN013_HEPG2_24H:I09
3-nitropropanoic acid 5.46 um perturbation at 24 h in HEPG2 (Carcinogenome)
